Organism: Homo sapiens
Source: CM4AI KOLF21J CRISPRi Gene Perturbation Atlas, Harmonizome

Up-regulated genes (222):
CDH10 SYT15 ADH1A IL4I1 TAS2R46 PDC TRIM40 BOLA2B TBX10 FBXW11 EEA1 ALG10B ANKRD29 TMEM131L FGL1 ACAP1 LIX1 LYNX1 SLC6A4 GPR146 MAGEB17 PRSS3 WNT16 MAGEB16 ARSI
PCDH12 OR9Q1 RDH16 MARCHF11 SAA2 TNFRSF18 TRPC7 PRF1 DAPK2 MC5R ARFGAP1 ZNF584 HBG2 CCDC154 LOC124902436 USP19 OPTC LOC124902694 ARL13A RBP4 PKD1L1 MLLT10 TMEM214 GPR142 PLA2G4E
TCP11X2 GOLGA8R HSD17B13 ACTL10 RMI2 KHDC4 AADACL4 MSX1 CRYGD ACOX2 AGPAT3 PCDHGB4 NKPD1 CSF3R GALR2 LY6G6C NIBAN3 TAF9B TCEAL2 EDEM3 LTB4R2 MMS19 ALDH8A1 SPEF1 TNR
CDK16 ARMCX5-GPRASP2 MESP1 IFIH1 CIMAP2 HOMEZ LIMS2 ZC3H12D AGRN DNAH2 DCHS2 DYNAP IGSF21 MAGEA4 FN3K SDS CYP4A22 BCL2L15 PIF1 SEL1L2 LAMP5 ABCA12 ADAM15 AQP7 SPAG4
LURAP1L IGIP SLC22A14 OCA2 CFAP141 SLC2A4 ANXA2R TUBB8 DOK2 NELL1 SPRR2E CLEC4D CASR PCDHA7 LY6L ADAMTSL2 OOSP1 SPACA5 SLC1A7 RTP3 FAM3D LGALS7B TMEM238L CXCR5 PLAG1
SP5 PTGER1 PDGFRB MTPAP DLX3 ZNF257 AP5S1 PRR22 TDRD6 FCGBP GSG1 GDF6 ALOXE3 C20orf144 SLC22A25 SLC26A1 SIGLEC7 SAMD11 QRFP TPP2 MYL4 TRIM67 GOLGA6L10 ITGAL TMEM39B
FBXO47 TMEM132B PI16 OTOS PSCA OR10AG1 CCNB1 ASIC3 TARBP2 CITED2 SLC10A6 MAB21L3 BIN3 KCNA6 PROCR AMMECR1 GJC2 GFY GZMM GJD4 SLC35D4 C11orf91 TWIST1 EPHB3 ABCC3
NKX6-1 PRSS22 FGF21 HS3ST6 THOC6 HLF TSLP NBPF14 PRG3 FAM153A AKR1C2 KLK7 CHRNB2 TMPRSS7 MED28 PADI1 CELF3 GPR62 USH1G HTR6 IQCF3 DEFB134 DMP1 KLHL1 SPATA22
ASB11 SH3GLB2 PSD4 NPR3 CPT1B CHRND TLDC2 GLMN ASCL3 ACVRL1 IL10RA NPIPB2 CNTD1 SLC4A1 KCNK9 BCL7A MRGPRX2 DNASE1L3 DDX50 FGD5 CHRD ANKRD55

Silenced gene: ABI1
